# triamterene-7307

Organism: Homo sapiens
Source: Harmonizome dataset CMAP Signatures of Differentially Expressed Genes for Small Molecules
Set type: small molecule perturbation
Association: gene-small molecule associations by differential expression of gene following small molecule perturbation
Measurement: gene expression by microarray

Increased expression (99):
- ABCB9 (ATP binding cassette subfamily B member 9)
- ADAM17 (ADAM metallopeptidase domain 17)
- AGGF1 (angiogenic factor with G-patch and FHA domains 1)
- AK1 (adenylate kinase 1)
- AKR1B10 (aldo-keto reductase family 1 member B10)
- ALDH4A1 (aldehyde dehydrogenase 4 family member A1)
- ANG (angiogenin)
- ARMC6 (armadillo repeat containing 6)
- ATAD5 (ATPase family AAA domain containing 5)
- CCNA1 (cyclin A1)
- CLCN6 (Cl-/H+ antiporter 6)
- CLPS (colipase)
- CPT1A (carnitine palmitoyltransferase 1A)
- CRY2 (cryptochrome circadian regulator 2)
- CUL7 (cullin 7)
- CXCL8 (C-X-C motif chemokine ligand 8)
- DDIT3 (DNA damage inducible transcript 3)
- DDN (dendrin)
- DENND2A (DENN domain containing 2A)
- DTX2 (deltex E3 ubiquitin ligase 2)
- EFCAB11 (EF-hand calcium binding domain 11)
- EFEMP1 (EGF-like fibulin extracellular matrix protein 1)
- EHBP1L1 (EH domain binding protein 1 like 1)
- ENTPD3 (ectonucleoside triphosphate diphosphohydrolase 3)
- EPAS1 (endothelial PAS domain protein 1)
- EPHB2 (EPH receptor B2)
- GLB1L (galactosidase beta 1 like)
- GLRX3 (glutaredoxin 3)
- GNG7 (G protein subunit gamma 7)
- GPR107 (G protein-coupled receptor 107)
- HDAC11 (histone deacetylase 11)
- HDAC9 (histone deacetylase 9)
- HNF1A (HNF1 homeobox A)
- HOMER3 (homer scaffold protein 3)
- HOXA4 (homeobox A4)
- IFIH1 (interferon induced with helicase C domain 1)
- IL11 (interleukin 11)
- IVNS1ABP (influenza virus NS1A binding protein)
- KCNAB2 (potassium voltage-gated channel subfamily A regulatory beta subunit 2)
- KLF4 (KLF transcription factor 4)
- KLHL20 (kelch like family member 20)
- LINC00260 (long independently transcribed non-coding RNA 260)
- LOC647070
- LUC7L (LUC7 like)
- LYPD3 (LY6/PLAUR domain containing 3)
- MAP7 (microtubule associated protein 7)
- MARS1 (methionyl-tRNA synthetase 1)
- MINDY1 (MINDY lysine 48 deubiquitinase 1)
- MLX (MAX dimerization protein MLX)
- MMP14 (matrix metallopeptidase 14)
- MMP16 (matrix metallopeptidase 16)
- MTHFR (methylenetetrahydrofolate reductase)
- MYL4 (myosin light chain 4)
- NAB2 (NGFI-A binding protein 2)
- NDE1 (nudE neurodevelopment protein 1)
- NEBL (nebulette)
- NFYA (nuclear transcription factor Y subunit alpha)
- NINJ1 (ninjurin 1)
- NNMT (nicotinamide N-methyltransferase)
- NPM3 (nucleophosmin/nucleoplasmin 3)
- NSD3 (nuclear receptor binding SET domain protein 3)
- PALM (paralemmin)
- PBXIP1 (PBX homeobox interacting protein 1)
- PDGFRL (platelet derived growth factor receptor like)
- PEX16 (peroxisomal biogenesis factor 16)
- PEX26 (peroxisomal biogenesis factor 26)
- PGPEP1 (pyroglutamyl-peptidase I)
- PIK3CB (phosphatidylinositol-4,5-bisphosphate 3-kinase catalytic subunit beta)
- PLD1 (phospholipase D1)
- PPP1R15A (protein phosphatase 1 regulatory subunit 15A)
- PPP4R4 (protein phosphatase 4 regulatory subunit 4)
- PQBP1 (polyglutamine binding protein 1)
- PREX2 (phosphatidylinositol-3,4,5-trisphosphate dependent Rac exchange factor 2)
- PRR7 (proline rich 7, synaptic)
- RALGDS (ral guanine nucleotide dissociation stimulator)
- RASSF1 (Ras association domain family member 1)
- REEP2 (receptor accessory protein 2)
- REPS1 (RALBP1 associated Eps domain containing 1)
- SCG5 (secretogranin V)
- SERHL2 (serine hydrolase like 2)
- SIDT2 (SID1 transmembrane family member 2)
- SIRT5 (sirtuin 5)
- SLC7A11 (solute carrier family 7 member 11)
- STAC (SH3 and cysteine rich domain)
- STS (steroid sulfatase)
- SYT17 (synaptotagmin 17)
- TCP11 (t-complex 11)
- TEDC2 (tubulin epsilon and delta complex 2)
- TESK2 (testis associated actin remodelling kinase 2)
- TMEM231 (transmembrane protein 231)
- TNFSF15 (TNF superfamily member 15)
- TRIM45 (tripartite motif containing 45)
- TTLL7 (tubulin tyrosine ligase like 7)
- UBOX5 (U-box domain containing 5)
- WDR55 (WD repeat domain 55)
- WWOX (WW domain containing oxidoreductase)
- YIPF2 (Yip1 domain family member 2)
- ZNF214 (zinc finger protein 214)
- ZNF79 (zinc finger protein 79)

Decreased expression (99):
- AKR1B1 (aldo-keto reductase family 1 member B)
- ANOS1 (anosmin 1)
- ANXA10 (annexin A10)
- ARMCX2 (armadillo repeat containing X-linked 2)
- ATAD2B (ATPase family AAA domain containing 2B)
- B3GNT3 (UDP-GlcNAc:betaGal beta-1,3-N-acetylglucosaminyltransferase 3)
- BANK1 (B cell scaffold protein with ankyrin repeats 1)
- BEX1 (brain expressed X-linked 1)
- CAPN5 (calpain 5)
- CBR4 (carbonyl reductase 4)
- CCNJL (cyclin J like)
- CCP110 (centriolar coiled-coil protein 110)
- CDON (cell adhesion associated, oncogene regulated)
- CENPT (centromere protein T)
- CHST11 (carbohydrate sulfotransferase 11)
- CLDN15 (claudin 15)
- CNGB3 (cyclic nucleotide gated channel subunit beta 3)
- CRADD (CARD and death domain containing adaptor protein)
- CST4 (cystatin S)
- CST6 (cystatin E/M)
- CYP17A1 (cytochrome P450 family 17 subfamily A member 1)
- DAPP1 (dual adaptor of phosphotyrosine and 3-phosphoinositides 1)
- DBF4B (DBF4B-CDC7 kinase regulatory subunit)
- DENND2B (DENN domain containing 2B)
- DLK1 (delta like non-canonical Notch ligand 1)
- EEF2KMT (eukaryotic elongation factor 2 lysine methyltransferase)
- EGF (epidermal growth factor)
- EIF5A2 (eukaryotic translation initiation factor 5A2)
- EML4 (EMAP like 4)
- ERN2 (endoplasmic reticulum to nucleus signaling 2)
- ESRP2 (epithelial splicing regulatory protein 2)
- EYA4 (EYA transcriptional coactivator and phosphatase 4)
- FAM53B (family with sequence similarity 53 member B)
- FOXC1 (forkhead box C1)
- FZD3 (frizzled class receptor 3)
- GDAP2 (ganglioside induced differentiation associated protein 2)
- GNA13 (G protein subunit alpha 13)
- GPATCH2L (G-patch domain containing 2 like)
- GUF1 (GTP binding elongation factor GUF1)
- H2AC17 (H2A clustered histone 17)
- HDAC7 (histone deacetylase 7)
- HIRA (histone cell cycle regulator)
- HLX (H2.0 like homeobox)
- HSD3B2 (hydroxy-delta-5-steroid dehydrogenase, 3 beta- and steroid delta-isomerase 2)
- HSPB8 (heat shock protein family B (small) member 8)
- IFI30 (IFI30 lysosomal thiol reductase)
- INF2 (inverted formin 2)
- IPPK (inositol-pentakisphosphate 2-kinase)
- IREB2 (iron responsive element binding protein 2)
- KBTBD4 (kelch repeat and BTB domain containing 4)
- KIAA1549L (KIAA1549 like)
- LMCD1 (LIM and cysteine rich domains 1)
- LRIG2 (leucine rich repeats and immunoglobulin like domains 2)
- MBTPS2 (membrane bound transcription factor peptidase, site 2)
- MCMBP (minichromosome maintenance complex binding protein)
- MPP1 (MAGUK p55 scaffold protein 1)
- MPP3 (MAGUK p55 scaffold protein 3)
- MXRA8 (matrix remodeling associated 8)
- NFIX (nuclear factor I X)
- NXPH4 (neurexophilin 4)
- OTUB2 (OTU deubiquitinase, ubiquitin aldehyde binding 2)
- PALMD (palmdelphin)
- PCDHGB5 (protocadherin gamma subfamily B, 5)
- PDZD2 (PDZ domain containing 2)
- PEG3 (paternally expressed 3)
- PGGT1B (protein geranylgeranyltransferase type I subunit beta)
- PIM2 (Pim-2 proto-oncogene, serine/threonine kinase)
- PLCB3 (phospholipase C beta 3)
- PTCD2 (pentatricopeptide repeat domain 2)
- RAB23 (RAB23, member RAS oncogene family)
- RAB3IL1 (RAB3A interacting protein like 1)
- RPUSD2 (RNA pseudouridine synthase domain containing 2)
- S100A3 (S100 calcium binding protein A3)
- SCAI (suppressor of cancer cell invasion)
- SDF2 (stromal cell derived factor 2)
- SERTAD3 (SERTA domain containing 3)
- SGF29 (SAGA complex associated factor 29)
- SIX1 (SIX homeobox 1)
- SLC38A12 (solute carrier family 38 member 12)
- SLC67A1 (solute carrier family 67 member 1)
- SLITRK5 (SLIT and NTRK like family member 5)
- SNHG20 (small nucleolar RNA host gene 20)
- ST3GAL5 (ST3 beta-galactoside alpha-2,3-sialyltransferase 5)
- STAR (steroidogenic acute regulatory protein)
- STARD13 (StAR related lipid transfer domain containing 13)
- SUZ12P1 (SUZ12 pseudogene 1)
- TAOK1 (TAO kinase 1)
- TEP1 (telomerase associated protein 1)
- TNFSF13 (TNF superfamily member 13)
- TPCN1 (two pore segment channel 1)
- TSKU (tsukushi, small leucine rich proteoglycan)
- USP18 (ubiquitin specific peptidase 18)
- VCPIP1 (valosin containing protein interacting protein 1)
- ZBTB44 (zinc finger and BTB domain containing 44)
- ZFP69B (ZFP69 zinc finger protein B)
- ZNF107 (zinc finger protein 107)
- ZNF165 (zinc finger protein 165)
- ZNF702P (zinc finger protein 702, pseudogene)
- ZNF711 (ZFX family zinc finger ZNF711)
